# MCF7 SB431542 1ΜM 24H

Organism: Homo sapiens
Source: Enrichr library Sciplex Drug Perturbation Signatures 2025
Set type: genes differentially expressed after treatment with a drug or compound
Resource: https://jaspar.elixir.no/

Up-regulated or higher (497):
MSI2, CRABP2, SPATS2L, NT5DC3, NUCB2, PIAS1, B2M, CYP20A1, KIF14, MEIS1, HSPA4, RNF213, XIAP, MUSK, HIPK2, CEMIP2, PREX1, PAFAH1B1, NCAPG2, REST, CEP55, TOP6BL, FBXO34, PPP3CA, MGME1,
NRAS, BBX, CALCR, RANBP9, ZHX2, NCAPD2, CNST, VEZF1, MKI67, GOLGA2, CAPN9, MED13, SERBP1, RAD51C, SAPCD2, CSNK1G1, MELK, TEAD1, ELOVL2, ICA1, LGALS3, ANKFY1, DEK, ANO10, MORF4L2,
MDGA2, ATP13A3, SLC25A24, LY6E, RCOR1, NUFIP2, CLDN7, ARFGEF3, SYTL2, CKAP5, CD9, NAP1L4, CTDSPL2, GOLGB1, PRSS23, IGFBP4, SCD, PSMD2, MDK, DHTKD1, NR2F2, HERC2, SCAPER, RFX3, CDC42BPB,
MRPS34, SERPINA3, CATSPERB, AURKA, AHNAK, THOC2, STIL, PRPF6, CALR, ASPM, LLGL2, BRD3, EIF2AK2, ADGRG6, SEC16A, DDAH1, ATXN7L3B, KPNA4, TRPM7, CMC2, IRX3, PIK3R1, BCKDHB, LURAP1L, CADPS2,
UBAP1, TPT1, TOB1, MED13L, ESR1, NT5C2, KPNA2, ATXN1, SEC23A, ENPP1, EIF4G3, H2AX, SIPA1L1, HDGF, EPHA4, LCOR, UGCG, PKM, MPPED2, PDE8A, H1-3, TSPAN14, CLU, YWHAZ, NIN,
HNRNPA2B1, BRIP1, NOS1AP, PSMA4, EIF5, TFF1, ORAI2, ARTN, FBXW11, SUMO2, STAT3, HSPA8, BRD4, SVIL, WBP4, MTSS1, HSP90B1, HMCN1, CUEDC1, FAM120A, H1-0, GNGT1, SGCG, EVL, ANP32A,
PPM1K, SON, NBPF1, GATA3, FOXP1, CA12, IGDCC3, ERBB4, ANAPC11, TRIP12, ABHD17C, ANAPC5, PERP, CCDC170, RANBP2, MUC1, ANKRD12, IDI1, TRIM37, ZNF518A, ARHGAP11B, SMCHD1, HS6ST1, DIS3L, MAP3K20,
CENPP, HSP90AA1, LONRF2, ETV6, TENM3, THSD4, WASHC4, SUCO, MACROD1, CDH18, RBM25, KPNB1, HSPA5, XRCC5, TLK2, PGR, PRR11, ANLN, NR3C1, MACF1, DEPDC5, ZNF638, SEC24D, RAD23B, SCAMP2,
MINDY2, SPPL2A, ZNF804B, CUX1, DLGAP5, SETD3, SPTSSB, HSH2D, CSDE1, SCFD1, ISG15, CCDC6, TRIQK, WDR70, DDX17, KDM2A, FDFT1, TMEM87A, H3-3B, TBX2, YWHAQ, ARSD, PRPF38B, MAPK6, CLTC,
LOC112694756, COX5B, BPNT2, KIF5B, KRT18, PRP4K, KIAA0319L, PTEN, CLIP1, GOLGA4, PPP2R5C, SLC6A14, EIF4G1, EIF5B, SYNE2, AMBRA1, ZNF217, AKAP9, CANX, MICU1, TBCK, FKBP4, IFI6, RBBP7, HRNR,
LYPD6, TNKS, CMYA5, SFMBT2, YTHDF1, SLC38A1, PDXDC1, AAK1, UBE3A, ZNF148, FOXA1, LDLR, ROBO1, ZMYND8, EZR, CENPE, NSD1, NIPAL2, PAPSS2, KAT6A, DCAF7, ERC2, ABAT, GLCCI1, PRKAR1A,
PDIA6, HYOU1, PDIA4, BRD2, DHDDS, HNRNPU, HS3ST3A1, TXNIP, DIP2C, SLC7A5, PIGX, ARHGAP35, EPHA6, TMBIM6, CAPN8, DUSP4, MBD5, TRIM25, SET, TIAM1, SLC12A2, ZFP36L1, RFC3, MYO16, AGR3,
PTPN1, STC1, BAZ2B, DSCAM, STARD13, RAB1A, KAT6B, TMEM164, GSK3B, NUCKS1, RAB14, ELP2, SPTBN1, PPP4R3B, TOP2B, ATP2B4, LARGE1, CENPF, CHD4, CEP78, EEIG2, BLM, SYT10, ITPR2, VPS13B,
WASL, CRACD, TMCC1, LRP10, NMD3, UBC, PCLO, PPP1R12B, MTMR4, RNF150, TOP2A, ERMP1, RRBP1, LRRFIP1, GPAA1, RHOBTB3, AP2A1, TUBB4B, ZNF141, TEX14, ATP8B1, NRG3, TPX2, TRIM56, TTC6,
L2HGDH, BRCA2, SMIM14, FBP1, COG5, GSPT1, HIVEP3, LARS2, JARID2, ALCAM, RBM15, OAS3, RBBP6, MMADHC, SLC26A2, LPCAT1, PARP9, COPS6, TMOD3, RIGI, HDLBP, CDC50A, RAD51B, CLNS1A, COX6C,
TUBB, AGGF1, UBE2Z, SIVA1, TBC1D9, RSRC1, ACSL3, KRT19, NCAM2, DDX6, CDC25C, PRSS8, NCOA6, SYCP2, TENT5A, BLVRB, MAN2A1, POTEF, DICER1, SPOP, TPM1, ITPRID2, RUNX1, CTSD, MAST4,
STAT1, ANKS1B, ST3GAL1, POLA1, GALNT15, PSMD6, PLIN3, BASP1, PRPF40A, KIF21A, JMJD1C, CCNYL1, ASTN2, BPTF, MIS18BP1, SDK1, TRPS1, HIF1A, RASSF8, CALM1, KIF20B, EGR3, FUBP3, LIN52, XBP1,
API5, CBX5, GREB1, RAB10, MYOF, KNL1, SPIRE1, COBLL1, ZCCHC14, COP1, STT3B, ELAPOR1, TUBA1B, DST, HEATR6, PPP2R2A, FUT8, PRRC2C, ZNF24, EMC3, PLK2, ATP1B1, IER3, CCDC149, RNF115,
CCDC186, TOGARAM1, SLC39A6, AGAP1, RERG, MYBL1, ZNF789, MYO6, ASF1B, NUSAP1, STC2, BCAS4, MLPH, PCM1, BAZ1B, SMYD4, LATS1, SLC7A2, LYPD6B, GPR137C, UTP14C, BRI3BP, ADAR, HNRNPR, CYB561,
RTN3, BUB3, VPS8, TTC28, FARP1, LOC102724023, PHIP, RGS22, SETD1B, AGR2, CERT1, ATRAID, SCCPDH, DNAJC9, MYO5C, TCEAL4, LRP5, EZH2, HERC1, CELSR2, SQLE, DNAJC13

Down-regulated or lower (499):
SHISA9, BCAS3, RPS2, EXOC6B, MALRD1, KMT2C, PARD3, ZMYM5, ELOF1, AGO2, TXN2, YY1AP1, MAPKAP1, QSER1, VSIG10, GLUL, ABL1, APPBP2, MAGI3, UPF2, HS2ST1, SSR4, PLEC, TOP1, WWC2,
EIF3I, RPL14, AKAP10, ZNRF3, DCBLD2, NIPSNAP1, UBTD2, NRBP1, LGALS3BP, CREBBP, RPL31, MARCKSL1, INO80, FOXO1, SEMA3C, FOXO3, EXOC4, COL5A1, PCBP3, RPS29, PRDX5, TMEM150C, TACC1, RAB7A, SMYD3,
PRICKLE2, PROSER2, RPSA, GREB1L, FGD4, STYX, FBXW7, RASAL2, PRKDC, PPFIA1, RNF130, TUFM, EIF3G, ANKRD17, GPR107, CHD9, XXYLT1, NCOA3, RBFOX2, RPL32, CSE1L, KDM5B, XYLT1, H2AC6, MEIS2,
MROH1, CAMKMT, P2RX4, DGKH, AOPEP, CAMTA1, RPL19, LUC7L, PTPRK, RAPGEF1, UBE2E2, THBS1, TM9SF4, SNX29, YAP1, TRIM28, DLC1, CDC123, NIBAN2, TRRAP, ARID3A, PPM1D, VPS54, APBB2, EHBP1,
AKAP8L, METTL8, TM9SF3, LRCH1, MAP3K1, PICALM, FASN, GAPDH, RAB30, ABCB9, RPL30, ESYT2, ADAMTS19, FGGY, UBE3C, HEATR5B, GIGYF2, ATXN3, AK7, TOM1L2, CACNG4, HIP1, LRP1B, RPL4, KCNK6,
ABTB2, PFN1, GLRX3, TFDP2, DNPEP, UBE2E1, SCAI, FRMD5, OSBPL1A, ABCC5, STK38, CBFA2T3, RANBP10, GATAD2B, RC3H1, NR6A1, SCUBE2, SIPA1L3, ADISSP, RPL28, RPL7A, TSC22D1, TANK, ZNF566, GNA14,
IMMP2L, ETFA, RAB11FIP3, PKP4, TGFB2, WDR43, NECTIN2, KIAA1671, HDGFL3, RPS8, RPS14, ATG7, NUP153, ZMYM2, RABGAP1, EDRF1, PMEPA1, MDM2, NXNL2, SEMA4B, SFTPA2, POLR1A, CYRIB, RPS17, RPL7,
PAPOLA, ANKRD52, CAPZA1, RPL38, BCL2, PDXK, ZBTB35, FXYD3, WWC1, SLC39A11, CDK17, FAM174B, ARHGAP32, EPB41L5, AHCYL2, ANKS1A, POLE, DOCK4, UNK, DOCK1, BICRAL, IFNAR1, ABCC1, KLHDC10, NEBL,
RPS11, HID1, TNRC18, FAM234A, NOL10, ZRANB3, RPS18, NHP2, ULK1, IRF2BPL, MARK3, TPM4, PCMT1, SUMF1, VMP1, ASAP2, FOXK1, RPL29, CD81, SH3BGRL, PLXDC2, PUS7, UBA1, CST3, RHEB,
AREG, PHB2, FBXL18, RPL35A, TCF7L2, UVRAG, ARHGAP10, PUM1, LMX1B, RPL12, STK38L, PPP1R13L, RPS3, COL4A5, CACNA1C, RPS28, CADM1, ASAP1, CCT4, MAP2K1, POLR3C, MAP7, CERS4, THADA, DNM1L,
UBA52, REV3L, GSE1, RPL27, SOS1, DIAPH2, R3HDM1, SENP2, RPS24, NDUFAF6, BMP7, PPP6R2, FERMT2, RPS6, PIK3CB, IGFBP5, CCNI, STYXL1, HS6ST3, MTHFD1L, PTPRF, PTK2, NHS, PA2G4, RPL8,
GATAD2A, NCOA2, EPS15L1, DIP2B, NFATC2, PARD6B, GRHL2, URB1, EYA2, SOS2, RPS12, PRRC2B, NME1, RXYLT1, PPP1R12A, RPL37A, SMURF1, BLTP2, RPLP0, RNF24, FGF12, FLNA, CELF1, GMDS, GPC6,
RMND5B, GRAMD1A, EIF3B, CD151, PIEZO1, RANBP17, BTBD9, PDZRN3, HNRNPA1, GFRA1, NAP1L1, SULF2, HIVEP2, TFRC, SCAF11, INPP4A, NUCB1, RPL10A, HSPB1, PACS1, SMG5, TRAF3, DNAJC5, GLI3, VAPB,
SRGAP1, ABHD2, SASH1, MREG, BIRC6, ARHGAP12, SPTAN1, CCS, CTTN, VAV2, KANSL1, RPL37, EMP2, DSPP, RPS19, THEM6, CLIC4, PITPNC1, TMEM205, PPP6R3, TAF3, ZNF609, PPM1G, GNAQ, LMNA,
PHF14, MAP4K3, RFX7, INPP4B, ITGA2, IDH2, HELZ2, CC2D1A, PPP1CA, RPL23, RPS9, ABCA2, BMPR2, RPL13A, DAAM1, PROC, SCARB1, FBXO42, SSR2, KIF13A, RPS23, SND1, KIAA1958, DLGAP3, ECHS1,
WDR1, CCDC57, MLXIP, RPLP2, CPA6, TRIM33, MUC16, NRP1, TMSB10, CCSER1, PAWR, IGF1R, PHACTR2, SIL1, RPL35, RPS25, PLEKHA6, TAOK3, VPS53, MRTFA, P4HB, DCDC2, GPRC5A, SRPK2, FLNB,
RSF1, SPTBN2, MAML3, AXIN1, DHX9, DIP2A, MRPL13, UBE2H, TJP1, EEF1A2, TLN1, SKIL, CAMK1D, CLPTM1, BRD10, TRIO, B4GALT1, THOC7, LDLRAD3, MKLN1, UBAP2, DCAKD, FAM13B, NTN1, DENND1A,
EEF2, NOTCH2, WWOX, TAF15, ATXN2, CDK8, RPL36, ARK2N, BSG, RPS16, RACK1, EEIG1, ZC3H7B, ANO6, RIPOR3, TUBD1, RPL34, PPDPF, CDK13, SLC25A25, LRBA, COX6A1, CTNND2, PPIB, TTLL10,
CD59, ABCA12, NRIP1, EIF4B, CNOT4, GIPC1, SPECC1, OGA, FOXN3, PIGU, EPB41, KMT5B, ZER1, GLG1, MAP3K14, SACK1B, RHOD, FAM193B, ABL2, SHROOM2, LYPLA1, ADIPOR2, ERCC1, MED15, PHTF2,
LDLRAD4, ZKSCAN1, N4BP3, GTF2I, TANC2, PSMD5, CELSR1, OSBPL8, RPS27, RPL15, ZNF83, RPLP1, RPS21, PCSK6, RPL39, ARL15, GTF2IRD1, WDR33, NFIB, ACACA, AMZ1, RPL27A, SYT12, SRSF11
